Phenylalanyltyrosine
Homo sapiens, Enrichr library LINCS L1000 Chem Pert Consensus Sigs

Set type: genes differentially expressed after treatment with a drug or compound
Resource: https://maayanlab.cloud/sigcom-lincs/#/Download

Up-regulated or higher (248):
A2M, ACSL5, ADCY7, ADGRA3, ADSL, AEBP1, AK1, ALPK3, AMACR, APOBEC3B, ASPN, BCHE, BCL11B, BEX3, BMI1, BPHL, BSG, BTG2, BTG3, BTN3A3, C1QA, C1QB, C1R, C1S, C2,
C4BPA, C7, CA3, CABYR, CADM1, CALCA, CAPRIN1, CBX3, CD3D, CD4, CDC42EP4, CDH1, CFI, CKB, CKS2, CLEC2B, CLIC5, CNR1, COL3A1, COQ8A, COX6C, CSRP1, CSRP3, CTNND1, CTSB,
CXCL10, CXCL11, CXCL9, CYCS, DEPP1, DET1, DHRS11, DKK1, DLC1, DNAJA1, EFNA1, EGR3, EIF5, ELK3, ENC1, ENO3, EPCAM, FABP1, FASTKD5, FBXO11, FERMT1, FGFR4, FILIP1L, FKBP11, GALNT3,
GASK1B, GBP1, GDE1, GLB1, GMPR, GNG10, GOLIM4, GPX7, GTPBP4, GTPBP8, GUCY1A1, GZMA, GZMK, HACD2, HACD3, HNMT, HNRNPA2B1, HOPX, HPRT1, HSP90AA1, HSPA8, HTR2B, ID1, IFI16, IFI27,
IL13RA2, IL32, IRF1, ISG20, ISLR, ISOC1, JCHAIN, JPT1, KANK1, KLF10, KLHL3, KLHL41, KPNA2, KRT13, LANCL2, LAPTM4B, LBH, LGALS3BP, LIMS1, LPIN1, LPL, LSM5, LUM, LY96, MAFB,
MAP3K7CL, MECOM, MED17, MERTK, METTL18, MFAP4, MGP, MLH1, MLLT3, MMP11, MOXD1, MPZL2, MTERF3, MXRA5, MYH10, NARF, NBL1, NDFIP1, NGRN, NID1, NIPSNAP2, NOTCH1, NR4A1, NRIP3, NUP85,
NUP88, OBSL1, ODC1, OSBPL3, PAEP, PARVB, PBK, PCDH17, PDCD10, PDGFC, PDZD2, PELI1, PGBD5, PGC, PHTF2, PIGP, PLAGL2, PLN, PLS3, PLTP, PLXNA1, PLXNA2, PRDX4, PRKCQ, PRKX,
PRR5, PTGER4, PTX3, QPRT, RAD51C, RANBP2, RBP1, RFTN1, RGS16, RNASE1, RPN2, RPS4Y1, RPS5, S100A10, S100A2, SAMSN1, SCML1, SELENBP1, SELENOP, SEMA4C, SERPINF1, SERPING1, SFRP4, SFTPA2, SFTPB,
SFTPC, SFTPD, SGCB, SHROOM2, SIK1, SLC16A1, SLC25A24, SLC26A2, SMPDL3A, SORL1, SOWAHC, SPAG16, SPARC, SPATA20, SPINK2, SPOCK2, SPRR3, SPRY1, SST, STK10, STK17A, TAGLN2, TCF21, TCIM, TCTA,
TJP2, TLR4, TM4SF1, TMEM176B, TMEM185B, TNFSF4, TNNC1, TNS3, TPST1, TRIM37, TSPAN8, TTN, TUFT1, TXNDC9, USP6NL, VAMP5, VPS28, WT1, XPO7, YME1L1, ZNF217, ZNF512B, ZWILCH

Down-regulated or lower (249):
ABHD10, ACSL1, ACTG2, ACTN1, ADAMTS5, AGTR1, AKAP12, ALCAM, ALDH1A2, ALDH2, ALDOB, ALOX5, AMDHD2, ANO1, ANPEP, AOX1, APLP1, APMAP, APOD, APOLD1, ARG1, ASRGL1, ATP6V1D, AUTS2, AZGP1,
AZU1, BANK1, BASP1, BBOX1, BHLHE41, BICC1, BLNK, BPI, CA2, CA6, CAMP, CCL22, CCNB1, CCR7, CD1C, CD40, CD48, CD9, CDC42EP3, CDK14, CEACAM8, CFD, CHI3L1, CHMP2A, CLC,
CLEC5A, CLGN, CLIC4, CNN1, CNPY3, CPS1, CRABP2, CRAT, CRISP3, CSRP2, CST4, CTSG, CXCL1, CXCL12, CXCL5, CXCL8, CYB5A, CYBA, CYP1B1, CYP26B1, CYP2E1, CYP4F3, DCSTAMP, DDIT4, DEFA4,
DGKD, DHRS3, DNAJB6, DSE, DSP, ELANE, EMP3, F5, FA2H, FASN, FCER1A, FCER2, FCHO1, FDX1, FGF13, FGR, FSD1, FTO, FXYD2, G0S2, GAB2, GAS1, GATA2, GATM, GDF15,
GLRX, GNG7, GPATCH8, GRB14, GREM1, GRIA2, GSTA1, HEBP2, HFE, HHEX, HK2, HMG20B, HMGCS2, HNRNPL, HOXC6, IGFBP4, IL1RN, INSIG1, INSR, IRS1, IRS2, KCNJ16, KCNK3, KLK11, KRT14,
KRT23, KRT7, KYAT3, KYNU, LGALS1, LTF, LY6E, MAGEB2, MAMLD1, MAP7, MCCC2, MFAP3L, MFSD12, MGAM, MGST3, MLPH, MME, MMP12, MMP7, MNDA, MPO, MS4A3, NANOG, NCF2, NDRG2,
NEBL, NEFH, NFATC3, NKX3-1, NOVA1, NPTX2, NQO1, NRP1, NTRK2, NTS, OLFM4, OPHN1, OSR2, PAK1, PAPPA, PCDH9, PDZK1, PEBP1, PENK, PERP, PGAM1, PIP, PKP4, PLCG2, PLEK,
PLPP3, POLR2I, PRG2, PRKACB, PROCR, PTGER3, RAB11FIP1, RAB8A, RARRES1, RBM47, RCAN1, RETN, RGCC, RNASE2, RNASE3, RNF128, RNH1, RTN2, S100A12, S100A9, S100P, SAV1, SCD, SCD5, SCGB1D2,
SCGB2A1, SCGB2A2, SEMA6A, SERPINA3, SERPINB4, SERPINB5, SFRP1, SH3BGRL, SH3BP4, SIRPA, SLC16A6, SLC17A3, SLC1A1, SLC38A1, SLC7A11, SLPI, SORBS2, SORD, SPINT2, SPRY2, SRGN, STC1, STC2, STK39, SYT1,
TARP, TCN1, TF, TFF1, TGFBI, TIMM9, TM4SF20, TM4SF4, TMEM147, TNFAIP2, TNFAIP8, TNFSF9, TP63, TPBG, TPD52L1, TPSAB1, TPSB2, TRIM29, UBR4, UGCG, UGT2B28, VAT1, ZC3H13, ZFHX4
